Organism: Homo sapiens
Source: Harmonizome dataset CMAP Signatures of Differentially Expressed Genes for Small Molecules
Set type: small molecule perturbation
Association: gene-small molecule associations by differential expression of gene following small molecule perturbation
Measurement: gene expression by microarray

Increased expression (96):
- ACTR5 (actin related protein 5)
- ADAM19 (ADAM metallopeptidase domain 19)
- ADCYAP1 (adenylate cyclase activating polypeptide 1)
- ADISSP (adipose secreted signaling protein)
- AKR1C1 (aldo-keto reductase family 1 member C1)
- AP1S1 (adaptor related protein complex 1 subunit sigma 1)
- ATP2A2 (ATPase sarcoplasmic/endoplasmic reticulum Ca2+ transporting 2)
- AURKC (aurora kinase C)
- BAZ2A (bromodomain adjacent to zinc finger domain 2A)
- BMP15 (bone morphogenetic protein 15)
- BSPRY (B-box and SPRY domain containing)
- CADM3 (cell adhesion molecule 3)
- CASP6 (caspase 6)
- CCZ1 (CCZ1 vacuolar protein trafficking and biogenesis associated)
- CCZ1B (CCZ1B vacuolar protein trafficking and biogenesis associated)
- CD22 (CD22 molecule)
- CD59 (CD59 molecule (CD59 blood group))
- CHRNB2 (cholinergic receptor nicotinic beta 2 subunit)
- COL4A2 (collagen type IV alpha 2 chain)
- COLEC12 (collectin subfamily member 12)
- CREM (cAMP responsive element modulator)
- CS (citrate synthase)
- DGCR8 (DGCR8 microprocessor complex subunit)
- EFS (embryonal Fyn-associated substrate)
- ELF2 (E74 like ETS transcription factor 2)
- ELMO2 (engulfment and cell motility 2)
- ENOSF1 (enolase superfamily member 1)
- FAM149B1 (family with sequence similarity 149 member B1)
- FAM153A (family with sequence similarity 153 member A)
- FAS (Fas cell surface death receptor)
- FGFR1 (fibroblast growth factor receptor 1)
- G3BP1 (G3BP stress granule assembly factor 1)
- GHRHR (growth hormone releasing hormone receptor)
- GNL3L (G protein nucleolar 3 like)
- HFE (homeostatic iron regulator)
- IGF1R (insulin like growth factor 1 receptor)
- IGHMBP2 (immunoglobulin mu DNA binding protein 2)
- IGKV1D-13 (immunoglobulin kappa variable 1D-13)
- IL5RA (interleukin 5 receptor subunit alpha)
- IMPACT (impact RWD domain protein)
- INCENP (inner centromere protein)
- ITFG2 (integrin alpha FG-GAP repeat containing 2)
- KDELR3 (KDEL endoplasmic reticulum protein retention receptor 3)
- LACTB2 (lactamase beta 2)
- LAMA4 (laminin subunit alpha 4)
- LPP (LIM domain containing preferred translocation partner in lipoma)
- LTB4R (leukotriene B4 receptor)
- MBOAT2 (membrane bound glycerophospholipid O-acyltransferase 2)
- MC2R (melanocortin 2 receptor)
- MRPS12 (mitochondrial ribosomal protein S12)
- MST1 (macrophage stimulating 1)
- MTAP (methylthioadenosine phosphorylase)
- MYL4 (myosin light chain 4)
- MYO9B (myosin IXB)
- NCR2 (natural cytotoxicity triggering receptor 2)
- NR4A1 (nuclear receptor subfamily 4 group A member 1)
- OGG1 (8-oxoguanine DNA glycosylase)
- OPRL1 (opioid related nociceptin receptor 1)
- OR1D2 (olfactory receptor family 1 subfamily D member 2)
- PAK2 (p21 (RAC1) activated kinase 2)
- PAPPA2 (pappalysin 2)
- PBX3 (PBX homeobox 3)
- PIAS4 (protein inhibitor of activated STAT 4)
- PIK3C2B (phosphatidylinositol-4-phosphate 3-kinase catalytic subunit type 2 beta)
- PRDM11 (PR/SET domain 11)
- PRSS50 (serine protease 50)
- PSG3 (pregnancy specific beta-1-glycoprotein 3)
- PSG9 (pregnancy specific beta-1-glycoprotein 9)
- RHBDF1 (rhomboid 5 homolog 1)
- RNF216 (ring finger protein 216)
- RPS3A (ribosomal protein S3A)
- RPS6KA6 (ribosomal protein S6 kinase A6)
- SAP30 (Sin3A associated protein 30)
- SERPINB3 (serpin family B member 3)
- SH3BP2 (SH3 domain binding protein 2)
- SKA1 (spindle and kinetochore associated complex subunit 1)
- SLC5A2 (solute carrier family 5 member 2)
- SLCO2B1 (solute carrier organic anion transporter family member 2B1)
- SPN (sialophorin)
- SPON1 (spondin 1)
- STAC (SH3 and cysteine rich domain)
- TAF1 (TATA-box binding protein associated factor 1)
- TFAP4 (transcription factor AP-4)
- TNFAIP1 (TNF alpha induced protein 1)
- TNFAIP6 (TNF alpha induced protein 6)
- TNFRSF13B (TNF receptor superfamily member 13B)
- TNNT3 (troponin T3, fast skeletal type)
- TPM3 (tropomyosin 3)
- TRIM48 (tripartite motif containing 48)
- TYR (tyrosinase)
- USP2 (ubiquitin specific peptidase 2)
- USP29 (ubiquitin specific peptidase 29)
- WFDC2 (WAP four-disulfide core domain 2)
- WFS1 (wolframin ER transmembrane glycoprotein)
- ZKSCAN1 (zinc finger with KRAB and SCAN domains 1)
- ZNF614 (zinc finger protein 614)

Decreased expression (100):
ABCB7, ABHD3, AGPAT5, ALOX5AP, ASNSD1, ATP1B3, ATP6V0B, BATF, BCAS2, BNIP2, C2CD5, CCND3, CDK2AP1, CEBPZ, CETN2, CFL1, CMC2, COA7, COX7A2, CTDSP1, CTSC, DEGS1, DLD, DOCK2, DTL,
DUS1L, DYNC1LI1, EIPR1, FABP5, FKBP3, GMPR2, GTF2H5, H4C3, HCLS1, HDAC1, HNRNPAB, IRF8, LAGE3, LOC100272216, LSM1, MAN2B1, METTL25B, MRPL48, MTCH1, MTPAP, NDEL1, NDST2, NDUFAB1, NIT2, NMI,
NUCB2, NUCLEOLIN, NUDT1, OLA1, PACSIN2, PAK1IP1, PDIA3, PLP2, POP5, PPP2R1A, PRR13, PSMB6, PSME1, PTDSS1, RCBTB2, RDH14, REPIN1, REXO2, RGS19, RNF187, RPL34, RPL35, RPL36AL, RPS27A, RPS27L,
RPS5, SAR1B, SCAND1, SDHA, SEH1L, SLC30A1, SNX5, SOD1, SPECC1L, TARS2, TDP2, TSPO, TTC1, TTF2, TUBG1, UAP1, UBE2E1, UBE2W, UQCR10, UROS, USP47, UTP3, VAMP8, WDR82, ZXDC

Gene list: baclofen-2036
